CPC014 PC3 24H-hts 10765-10.0
Homo sapiens, Enrichr library LINCS L1000 Chem Pert

Set type: genes differentially expressed after treatment with a drug or compound
Resource: https://clue.io/

Up-regulated or higher (20):
- ADSL (adenylosuccinate lyase)
- AP1S1 (adaptor related protein complex 1 subunit sigma 1)
- APMAP (adipocyte plasma membrane associated protein)
- B4GALNT1 (beta-1,4-N-acetyl-galactosaminyltransferase 1)
- B9D2 (B9 domain containing 2)
- BEX4 (brain expressed X-linked 4)
- CD163 (CD163 molecule)
- DCAF11 (DDB1 and CUL4 associated factor 11)
- EPS8L1 (EPS8 signaling adaptor L1)
- FRZB (frizzled related protein)
- IGFBP1 (insulin like growth factor binding protein 1)
- LMX1B (LIM homeobox transcription factor 1 beta)
- NPBWR2 (neuropeptides B and W receptor 2)
- NPHS1 (NPHS1 adhesion molecule, nephrin)
- PMP22 (peripheral myelin protein 22)
- RARB (retinoic acid receptor beta)
- RBM15B (RNA binding motif protein 15B)
- SHC1 (SHC adaptor protein 1)
- SNCA (synuclein alpha)
- VHL (von Hippel-Lindau tumor suppressor)

Down-regulated or lower (41):
TFDP1, TARBP1, KLHDC2, SNHG20, NALF2, H4C4, P2RY13, MOG, IKBKB, CYP39A1, CDC42, ARHGAP19, ATG12, KNL1, CD7, TLE1, DHRS2, ESRRA, MIA2, CLU, ACSBG1, CEP68, HHEX, CDKN2D, SKP1,
ILK, WASF3, ABCF2, AKT1, SEC61A2, KEAP1, ENSA, GABRG2, KYAT3, GINS2, FERMT2, IL16, DICER1, SNTB2, HNRNPH2, PGRMC1
